# ULK-101_AsPC-1

Organism: Homo sapiens
Source: Harmonizome dataset Tahoe Therapeutics Tahoe 100M Perturbation Atlas
Set type: drug perturbation
Association: gene-drug perturbation associations by differential expression of gene following drug perturbation
Measurement: gene expression by RNA-seq

ULK-101 perturbation in AsPC-1 cell line (Tahoe Therapeutics)

Increased expression (100):
AKAP12 VIM PABPC1 BAIAP2L1 TXNRD1 GAPDH EGFR MAP4K4 ARPC1B HSP90AB1 RIOK3 PTPN12 ZSWIM6 TAX1BP1 ATP2B4 HSP90B1 ATP2B1 ACTG1 S100A10 ARHGAP42 ARPC2 S100A6 EFNA5 ASAP1 APLP2
PTMA ERBIN MMP1 SPAG9 NPM1 LMTK2 FMNL2 ARPC1A MED13L KTN1 RCOR1 UBC JMJD1C ATP13A3 HERC4 RAB10 CTNNA1 RPLP1 VMP1 RPLP0 PCBP2 HNRNPA1 ERC2 ETS1 ARL6IP1
TMSB10 SNX9 SGMS2 ABL2 RICTOR EEF2 PSD3 AP3S1 SQSTM1 EIF1 ASPH POTEF PARD3 BMP6 SEMA3C YWHAZ UBE2R2 RPS8 RACK1 LRRFIP1 FGD6 TPM3 MBOAT2 SIK3 MAP3K20
RAD21 RPL7 SEPTIN7 TRIO SDC4 PELI1 ABTB2 EZR RAB7A HSPD1 KIF5B TBC1D8 DIAPH1 HSP90AA1 TRA2A ADAM9 IPO7 ERO1A MATR3 NDRG1 MCL1 FTH1 SMAD3 LOC112694756 UBE2H

Decreased expression (100):
F3, DHRS9, LAMB3, SLC35F3, NPSR1, LMO7, DDX60L, MUC17, MAML2, SKAP2, RABGAP1L, PRELID2, MXD1, KLK10, CEACAM6, INPP4B, FUT8, VCAN, RRBP1, CD55, RNF213, BAZ2B, PTPRR, ATG16L1, FLNB,
TXNIP, RABGEF1, PLAUR, IFI16, INPP5D, LAMA4, PARP14, OAS3, PDE4D, ZBTB20, ZMYND8, RIGI, TGFA, PTPRN2, TRRAP, KIRREL1, CEACAM5, SP100, PMM2, STAT1, TMEM263, CFLAR, EIF2AK2, DDX60, HDAC9,
SLC22A3, PTPRB, PLSCR1, IFI6, SACK1A, EXOC4, NBEAL1, NR4A1, SERINC5, PLEC, DENND1A, MX1, BRIP1, SVIL, ZNFX1, RNASET2, NABP1, ARF4, LY6E, MBD5, SAMD9, HELZ2, SCFD2, NT5C2, ANTXR2,
SAV1, AHNAK2, AP3B1, WSB1, EGR1, FERMT1, GNAS, TBC1D22A, ATP2A2, LAMA5, TPM4, HSPG2, ARHGEF10, RAD51B, ACTN4, PRKG1, MX2, TTC3, IFIH1, PTPRK, GFPT1, ADAR, RALA, NHERF2, IMMP2L
